# MAP3K1 knockdown 96h HT29

Organism: Homo sapiens
Source: Enrichr library L1000 Kinase and GPCR Perturbations
Set type: genes differentially expressed after knockdown, knockout, mutation or overexpression of the named gene
Resource: https://clue.io/

Up-regulated or higher (300):
A4GNT, AATF, ACSL6, ACTG1, ADARB2, AK4, ANGEL1, ANKRD26, AP5S1, APBA3, ARAP1, ARR3, ARRB1, ASIC1, ATAD5, ATP1B3, ATP6V1B2, ATP8A2, ATP9B, ATXN3, ATXN8OS, AXIN1, B4GALT2, BEST1, BICRAL,
BRINP2, BTBD18, BTN1A1, C2orf42, CABP5, CALCB, CASP9, CBLB, CCDC144A, CCDC7, CCT5, CCT8L2, CCZ1, CD3E, CD3G, CD40LG, CDC123, CETN1, CGGBP1, CGRRF1, CHCHD2, CHRNA6, CHRNB3, CHTOP, CLCA2,
CMKLR1, COMMD4, CXCR1, CYP17A1, DAB1, DENND1C, DGCR11, DIAPH2-AS1, DKFZP434C153, DNAAF5, DNAJC1, DOK1, DYM, DYNLL1, EBLN2, EIF2S2, EIF4EBP1, ELK1, ELOC, ELP4, EMID1, ENTPD3, EPB41L5, EPS8L3, FAF1,
FAM50A, FASTK, FGF20, FLNB, FMO6P, FOCAD, FOXD2, FOXN3, FOXN3-AS2, FSCN3, FTSJ1, FXR2, G3BP1, GALNT2, GAPDH, GCM1, GFM1, GKN1, GML, GNA13, GNL3, GOSR1, GPATCH8, GPR171, GPR52,
GPR65, GPSM3, GRK6, GSTM2, HACL2, HCFC1, HCFC2, HCG4B, HEMK2, HLA-F-AS1, HOMER2, HRH4, HTT, IFNA21, IFNA7, IFT122, IGFBP1, IGHMBP2, IL22, IL25, IL33R, INPP5K, INTS15, ITGAM, KANSL3,
KAT7, KCNA2, KCNAB3, KCNJ3, KCNJ5, KCNJ6, KCNQ1DN, KIR3DX1, KLC2, KLHL3, KLRD1, KRT38, KRTAP1-1, LCOR, LOC145678, LOC441601, LOC647070, LPO, LUZP4, MAS1, MAT2A, MEPE, MIS18BP1, MLH3, MMP27,
MNAT1, MOGAT2, MOS, MPHOSPH10, MRPS31, MTHFD2, NAP1L2, NARF, NDUFB3, NDUFB6, NDUFV1, NEFL, NF1, NFYC, NGLY1, NISCH, NLRP3, NOL8, NPHS2, NPM1, NR6A1, NSD3, NSUN7, NTS, NUMB,
NUP88, ONECUT2, OPRPN, OR12D3, OR1A1, OR1G1, OR51E2, OR6A2, P2RY4, P3H1, PAICS, PART1, PCDHB1, PIK3CD, PILRA, PLS1, PMVK, PNN, POLE, POLG, POLR2J4, POLR3B, POU3F1, PPFIBP2, PRDM13,
PRPF39, PTPN22, PVALB, PYHIN1, RAB35, RAB4B, RANBP17, RBM25, RDH8, RGSL1, RIN3, RINT1, RNF185, RPGR, RPL11, RPL13P5, RPL15, RPL26, RPL6, RPL7A, RPLP0, RPS12, RPS15, RPS29, RPS6,
SCAND2P, SCN10A, SECISBP2L, SEMA4F, SETD3, SETD4, SETDB1, SF1, SF3A2, SGCD, SH2B1, SH2D3C, SIGLEC7, SLC17A9, SLC1A4, SLC24A2, SLC31A1, SLC39A2, SLC4A10, SLC6A20, SLCO1A2, SMPD2, SMYD5, SON, SPTBN4,
ST8SIA5, STARD8, STEAP1B, STK11, STOML1, SUMO2, SUMO3, SUPT7L, SUSD6, SYNJ2, SYT12, TAAR5, TAOK3, TEX15, TEX264, TEX28, TIA1, TIAM1, TIMM17A, TLR5, TMEM161A, TMEM74B, TMEM8B, TUBA1B, TUBA1C,
U2AF2, UBA5, USP32, VGLL3, VPS13A, VPS53, WDR59, WDR77, WNT11, XAB2, XPO6, YJU2, YTHDC1, ZBTB40, ZKSCAN8, ZNF124, ZNF208, ZNF335, ZNF37BP, ZNF408, ZNF446, ZNF480, ZNF507, ZNF574, ZSCAN32

Down-regulated or lower (300):
ACTR3B, ACVR2A, ADAM3A, ADCY1, AFF4, AHCY, ANGPTL3, ANKRD13C-DT, ANTXR1, ANXA2, AREG, ARHGAP28, ARL3, ATG5, ATP1B1, ATP2B3, ATP5MC2, ATP9A, ATXN7L1, AVPR2, BCL9, BOK, BPNT1, C2orf68, C3orf36,
C5AR2, C8A, C9, CADM4, CASP5, CASQ2, CASR, CAT, CBLC, CCAR2, CCDC106, CCDC81, CDX4, CEBPE, CERS4, CHPF, CHRNA1, CHRND, CIC, COL4A3, CORO1C, CSRNP3, CTAGE11P, CYP2E1, DCLK2,
DDAH1, DEFB126, DGCR6L, DNAAF1, DNAJC4, DOCK5, DPF1, EDDM3A, EIF4G3, ENTPD5, EP300, EPB42, EPO, ERBB2, ERBB3, ERC2-IT1, ESRRB, EVA1B, EXOG, FAAP24, FABP7, FAM76A, FGF6, FLJ11292, FOS,
FOXL1, FOXM1, FOXN1, FRMPD4, FSCN2, FXYD7, GABRA3, GABRG3, GADD45GIP1, GBA3, GJA4, GK2, GLB1L, GLP2R, GLYAT, GNAT2, GNPDA1, GPATCH3, GPD2, GPR135, GPR20, GSTT2, H2BC3, H2BC9, H4C13,
H4C4, HCN2, HEXB, HMGN4, HOXA11, HOXA6, HRG, HSPA12A, HTR1D, HTR2C, HTR7, HYAL4, ICMT, IFT25, IGFBP2, IL1A, IL21R, IL4, IMPACT, IMPG2, INS, ITFG1, ITGB5, ITIH1, JMJD1C,
KCNK15, KCNQ4, KCTD5, KIF22, KLKB1, KLRC4, KPNA6, KRI1, KRT35, LHX2, LINC00474, LMAN1L, LMO1, LMTK2, LOC100287590, LOC100294145, LOC257152, LRIT1, MAP1S, MBL1P, MBNL2, MDFI, MED13, MGAT3, MMP17,
MMP24, MNT, MOCS2, MPZL2, MRPS16, MSH4, MTHFSD, MTMR6, MTNR1A, MYCT1, MYH13, MYH3, MYL10, MYL5, MYO6, NAT8, NCR2, NDOR1, NDUFA9, NDUFAF7, NFE2L1, NOP14-AS1, NOVA2, NPAS1, NPDC1,
NPEPL1, NPTXR, NPY4R, NR4A1, NRP1, NTSR1, OPRM1, OR2F1, ORC4, ORMDL2, OSBP, OSBP2, OTOF, OTOR, PAGR1, PAQR5, PBLD, PBOV1, PCDHA3, PCDHB11, PCDHB17P, PDGFB, PDX1, PFDN1, PLEKHH3,
PLG, PLP2, POU6F2, PPM1G, PPP1CB, PRDM8, PRIM2, PRKN, PRPF40A, PSMA1, PSMB2, PSORS1C1, PTPN14, PTPRS, PVT1, RAB22A, RAB26, RABIF, RAPSN, RB1, RBBP8, RBM12B-AS1, RDH16, RECQL4, RFPL2,
RGS7, RNF2, RPGRIP1, RPP38, RPS3A, RSU1, RTN4, RWDD3, S100A1, S1PR2, SCEL, SCT, SEMG1, SFSWAP, SGCA, SIX5, SLC22A8, SLC25A42, SLC27A6, SLC35B1, SLC35F2, SLC5A6, SLC9A7, SMC3, SNAP23,
SNCG, SORBS1, SPATS2, SPRY4, SPTLC3, SSR4, STK25, STMN3, STX7, SULT1A2, TAB1, TARBP2, TBC1D22B, TCN2, TCTN1, TESPA1, TEX13A, TEX13B, TGM4, THRA, TLX2, TMEM40, TNFRSF21, TNNI1, TNP2,
TOPBP1, TRIM31, TRIM5, TSKS, TSLIG2, TSPAN1, TSPAN12, TUB, TUBA3C, TULP3, TUT1, UBL4A, UCP3, USO1, VIPR2, VPS13D, VSIG10, VSIG4, WNT1, ZNF33B, ZNF613, ZNF787, ZSCAN12, ZSCAN16, ZXDB
